Organism: Homo sapiens
Source: Harmonizome dataset LINCS L1000 CMAP CRISPR Knockout Consensus Signatures
Set type: gene perturbation
Association: gene-gene associations by differential expression of gene A following perturbation of gene B
Measurement: gene expression by L1000 assay

Increased expression (250):
MAP7, ADO, RPS4Y1, FIS1, EIF1AY, TSPAN8, CPVL, ATP8A1, KDM5D, ECI2, ADH5, CDCA4, DNAJA3, GPX1, SLC26A3, SLC4A4, TIMM17B, FGFR3, FAM30A, SLC26A2, SOX9, MAP3K5, NTRK2, CPS1, NPY,
NRN1, GLUL, LEF1, COG5, AKAP7, FUCA1, HMGCS2, AQP4, CLCA1, RBBP4, UGT2B17, AKAP8, BASP1, COPS7A, SERPINB6, SNAP25, ANOS1, LPAR1, CXCL13, THYN1, NPY1R, SERPINI1, AGT, ADAMDEC1, ASCL1,
SRSF1, CST3, ABCC4, GRIA2, RARRES1, SORD, DPYSL3, AGR2, GPA33, PIP5K1B, PPP3CA, PLAT, GPM6A, SLA, LANCL1, EGR2, TMEM106B, RPA3, DNAJC6, GALNT7, SERPINE2, DET1, COMMD10, TFF3, SLC44A4,
KIF1B, SPON1, ELP5, PRKAG1, ADAMTS1, SELL, PLA2G2A, CYBRD1, AMACR, HMGB3, DDOST, PRKCZ, SERPINA3, LOXL1, NDUFAF3, ZFP36L2, CHPT1, FABP1, GPC3, GZMA, PRMT1, ALCAM, ITM2A, PTPRD, PMP2,
IMPA1, DHPS, HLTF, SYT1, CD69, PDE4D, GUCY1A1, ABHD10, EFNB2, HPF1, NUDT11, RAD23B, PRF1, ADCY3, VCAM1, HIGD1A, ACE2, UGT2B15, PEX7, CNTNAP2, NAV3, SLC39A14, CDH17, PRR5L, NEAT1,
PSMD10, LY86, BMI1, CDKN3, ME2, BCL2L14, SPARC, PTGDS, AMD1, NR3C2, NR1H3, C1R, CSTF2T, GZMB, TLE4, FOXF1, KIF16B, IQGAP2, SLC1A3, PCYOX1L, CTSK, GSAP, ANKMY2, GSN, GSTO1,
GANAB, C1S, MEP1A, LRIG1, NOC3L, FBLN5, APLNR, TMEM50B, CHN2, IGFBP6, ATP6V1D, BEX1, APLP2, AKT3, CLU, LGR5, PRPS1, TMEM47, TCTN3, SKP2, ARL6IP5, MRPS7, ADH1C, SPINK2, WDR7,
DDHD2, RCN2, PURA, SRC, KCNJ2, PIGN, TRIM37, LSM4, TBC1D12, B3GNT1, NEK4, PPA2, OXA1L, LRBA, ZNF24, USH1C, SLC46A3, LAGE3, ENPP4, DDX17, HMMR, NME4, GZMK, NSL1, GAL,
LRRN3, DNAJC24, SUCLG2, FABP7, SIRT3, HTRA2, SRI, RPS6KA5, PLAGL1, TGM2, PON2, FGF13, HEPH, APLP1, GLCE, PTTG1, PTPRN2, TMEM38B, CSE1L, TOX3, CD2, SLC22A5, UTRN, RSAD1, TPGS2,
GPR171, SI, ENPP2, COBL, EPHB2, SULT1B1, CD302, LTBP2, XK, TMOD1, PRDX4, ATP5MJ, ANP32A, ZG16, RMI1, UGT2B28, MRPL42, LIMA1, NFATC1, CSF2RB, FKBP1B, KRT20, SPINK4, RNF14, EPHA4

Decreased expression (249):
HSPB1, CRABP2, AQP3, PLIN2, NFATC3, XIC, CYP4B1, VEGFA, LSM5, TACSTD2, HS2ST1, KRT14, KRT23, ESR1, ASS1, CA12, IPO13, PPP1R3C, PDZK1IP1, PEG10, CCL20, DEFB1, VTCN1, RRS1, SCGB1D2,
SCGB2A1, INAVA, SNX7, PELI1, TUFT1, TMEM45A, HSPA1A, CSTA, IER5, RCBTB2, LCN2, LPAR6, TFPI2, S100A11, ALB, KRT15, HSPA6, MT1X, TUBA4A, CD40, AZGP1, CRYAB, KLF6, IFI44, SERPINB2,
PERP, CDKN1A, ADGRL2, H2BC5, CTSD, S100A9, G0S2, PEG3, TGFA, MX1, DENND1B, RRAGD, RTN2, TNNT1, UCP2, EMX2, PLEKHM1, EPHX1, SHB, ANXA9, CTSH, H1-2, KLK11, YBX3, ACSL1,
GABRP, AMOTL2, ENAH, ZNF331, NVL, MUC16, CITED2, EPS8L1, PHLDA1, CEACAM1, TFRC, CLEC2B, SLC6A14, THBS4, SDC1, MGLL, HMOX1, TXN, PALMD, MEIS2, BLNK, CD55, GPNMB, LYPD3, SLC43A3,
DPP4, SCNN1A, GAREM1, GALNT6, FHOD3, ALOX5, KDM6A, SUPV3L1, PFKFB3, GAB2, NDRG1, MT1H, UPP1, SLC38A1, DHRS2, JMJD6, RND3, GDPD3, TBC1D9, KRT1, TNIP1, ARG2, SCGB2A2, ZNF706, TRIM29,
COXFA4L2, OLFML3, MT1HL1, PPP1R16B, CYP1B1, KRT5, FNDC3B, ISG15, JUP, ARMCX1, MBOAT7, PSMD4, KRT16, ST3GAL6, IFI16, SPON2, CYP1A1, EIF2AK3, IL32, MMP2, WT1, PYCARD, PCP4, MX2, AMIGO2,
PTK2B, KLK1, MEST, NIBAN1, BHMT2, SF3B4, EPS8L2, MT1G, NR4A2, FGFR1, NPEPL1, STC1, ARNT2, S100A8, CTNND1, PMM2, AURKB, S100A7, APH1A, CST6, CALML3, MT1E, CD74, EXT1, ECM1,
IFNAR1, S100A2, IL1R1, TENT4A, TIMM22, DSP, CHD7, TGFB1, RIPK4, MDM2, SLC39A8, TLN1, BCAT1, AGRN, CRISP3, FTH1, KLK8, MDK, MT2A, LY6D, USP3, RGS16, CALML5, FXYD2, STXBP2,
P3H2, SNAI2, BTG1, LYZ, ANGPTL4, OSBPL10, SHMT2, FGFBP1, SPRR1B, TRIB3, RAB15, TMPRSS4, CFD, RAB25, HSPG2, GAS2, ZC2HC1A, PLXNA1, CRABP1, WASHC5, SSBP2, SCUBE2, ADM, ANKRD11, PPP1R15A,
CLDN3, FBP1, ALOX5AP, TPBG, GARS1, PLK2, DDIT3, AMPD2, PPP2R3A, RAB11FIP1, TUBB2A, CX3CL1, MMP10, FKBP4, APOD, DEPTOR, ACTA1, TNNC2, RHCG, ALAS1, YIPF3, NCOA3, ORC1, ARHGEF7

Gene set: CXCL9
chemokine (C-X-C motif) ligand 9. This antimicrobial gene encodes a protein thought to be involved in T cell trafficking. The encoded protein binds to C-X-C motif chemokine 3 and is a chemoattractant for lymphocytes but not for neutrophils. [provided by RefSeq, Sep 2014] (NCBI Entrez Gene Database, 4283)
Link: https://ncbi.nlm.nih.gov/gene/4283
